# CRCGN015_MCF10A_48H:G08

Organism: Homo sapiens
Source: Harmonizome dataset Carcinogenome Chemical Perturbation Carcinogenicity Signatures
Set type: small molecule perturbation
Association: gene-small molecule perturbation associations by differential expression of gene following small molecule perturbation
Measurement: gene expression by L1000 assay

2-chloroacetophenone 33.99 um perturbation at 48 h in MCF10A (Carcinogenome)

Increased expression (17):
- DYRK3 (dual specificity tyrosine phosphorylation regulated kinase 3)
- SNAP25 (synaptosome associated protein 25)
- MCOLN1 (mucolipin TRP cation channel 1)
- CASP2 (caspase 2)
- RPH3A (rabphilin 3A)
- SV2B (synaptic vesicle glycoprotein 2B)
- PDIA5 (protein disulfide isomerase family A member 5)
- SSR3 (signal sequence receptor subunit 3)
- CCL18 (C-C motif chemokine ligand 18)
- ENOX1 (ecto-NOX disulfide-thiol exchanger 1)
- ATP1A3 (ATPase Na+/K+ transporting subunit alpha 3)
- SBNO1 (strawberry notch homolog 1)
- NUTF2 (nuclear transport factor 2)
- FBXL4 (F-box and leucine rich repeat protein 4)
- STMN2 (stathmin 2)
- MTA2 (metastasis associated 1 family member 2)
- GNG12 (G protein subunit gamma 12)

Decreased expression (5):
- AKR7A2 (aldo-keto reductase family 7 member A2)
- AKR7A3 (aldo-keto reductase family 7 member A3)
- MT2A (metallothionein 2A)
- IGFBP7 (insulin like growth factor binding protein 7)
- HACD3 (3-hydroxyacyl-CoA dehydratase 3)
